# MGS1147 Murine Hsp22KO left ventricle 3d pressure overload v basal GSE24489

Organism: Mus musculus
Source: Enrichr library SysMyo Muscle Gene Sets
Set type: genes differentially expressed in disease samples or models against controls
Resource: http://sys-myo.rhcloud.com/

Up-regulated or higher (202):
C3ar1, Col3a1, Ncapg2, Usp34, Col1a2, Nsun2, Spp1, Ctsz, Basp1, Plac8, Azin1, Serpine1, Myh7, Elovl1, Sacs, Akr1b8, Hnrnpab, Xpot, Nucb2, Postn, Tmod3, Dis3, Abcc1, Rab33b, Fat1,
Eif1a, Rrad, Soat1, Tyrobp, Arfip1, Syncrip, Pla2g4a, Gas2l3, Armcx2, Lcn2, 1810014B01Rik, Tceal8, Nudcd2, Tceal9, Rap1b, Rrm2, Myo5a, Ms4a6c, Slc25a24, Dnmt1, Adcy7, Cd52, Tmem106a, Rab1a, Ugdh,
Grn, Ch25h, Cyrib, Tmem45a, Ms4a6b, Actb, Col5a1, Sh3bgrl3, Lasp1, Impa1, Psmd7, Snx17, Ctps1, Ctss, P2ry6, Capg, Nup58, Gspt1, Serp1, Pgm3, Fam91a1, Fcer1g, Actr3, Gnai3, Bmp2k,
Nipsnap3b, Pbdc1, Aco1, Fn1, Anxa2, Lox, Chsy1, Tlr13, 1110004F10Rik, Cks1b, Cd44, Atp6ap2, Tsc22d2, Cetn3, Ctsc, Kdelr3, Pirb, Ciao2a, Pgd, Loxl2, Cotl1, Vgll3, Mcub, Tgfb2, Gusb,
Mcam, Anxa4, Lgmn, Anxa3, Rab32, Rcn1, Iqgap1, Ccna2, Rab8b, Slamf9, Socs5, Cd53, Cdh11, Atp6v1h, Ccz1, Fkbp11, Tmed9, Hif1a, Cdc20, H3f3b, Far1, Tgfbi, Pls3, Sh3bgrl, Dnajc10,
Tmem176a, Adam12, Ccr1, Lamp2, Rai14, Mcm4, Ms4a6d, Vim, Csrp2, Dab2, Hacd4, Slc39a6, Ccr5, Emb, Pdcl3, Myof, Cysltr1, Fgl2, Col5a2, Fhl1, Casp8, Coro1a, Cnn3, Cthrc1, Timp1,
Clic1, C1qb, Tpm4, Litaf, Ankrd10, Alox5ap, Rnf149, Tspan4, Mfsd1, Tnc, Snx2, Ankrd28, Itgam, Abce1, Fcgr2b, Nppb, Synpo2l, Zfp52, Anxa1, Uba2, Uck2, Zdhhc20, ADSS, Wdfy1, Cstb,
Zwilch, Col1a1, Cald1, Lgals3, Cd68, Acsl4, Lcp1, Tram1, Arf6, Lpp, Pno1, Enah, Ccl12, Csrp3, Il6, Stt3a, Edem3, Nt5dc1, Lyz2, C1qc, Ifi27l2a, Atp8b1, Birc5, Ncf1, Tubb6,
Tmem123, Fcgr3

Study: GSE24489
